Artemether_NCI-H2122
Homo sapiens, Harmonizome dataset Tahoe Therapeutics Tahoe 100M Perturbation Atlas

Artemether perturbation in NCI-H2122 cell line (Tahoe Therapeutics)

Set type: drug perturbation
Association: gene-drug perturbation associations by differential expression of gene following drug perturbation
Measurement: gene expression by RNA-seq

Increased expression (100):
HSP90AB1, DNAJC5, RBM25, PGK1, REV3L, GOLGA4, HUWE1, HMGA2, PIBF1, HNRNPA2B1, RB1CC1, PRKDC, PPFIBP1, TRIO, SET, TMF1, ELP2, RAD51B, XPO1, ANKRD10, ANKRD17, CRIM1, TBCK, LAMA4, ATP13A3,
FAM3C, MYH9, IGF2BP2, GSK3B, RORA, SPIDR, CALR, ROBO1, STRN3, CD44, CD36, PNISR, POLA1, ZMYM2, PPP6R3, CANX, KMT2E, SPAG9, ACTN4, MKLN1, FMNL2, TRA2A, NAMPT, NUP58, ITGA6,
ENO1, ARFGEF2, KHDRBS1, SENP6, ARB2A, HELZ, SBF2, CLTC, SPTBN1, PKN2, USP32, ZNF292, PDE4B, ZNF644, MAML2, MLLT10, HIVEP3, PPME1, CTNNA1, CDC73, KDM3A, HDLBP, FN1, AGTPBP1, SLC2A1,
MBNL2, RC3H1, TOP2A, AHCTF1, CRY1, UPF2, ARHGAP21, GRAMD1B, SGIP1, RNF145, HNRNPH1, P4HA1, AHCYL1, FAM13A, RAD21, CSNK2A2, PUM1, TM9SF3, PHF3, CDK8, UBE2G1, IL6ST, ASAP1, ZFC3H1, INHBA

Decreased expression (100):
GAPDH KRT17 MUC16 BACE2 ERO1A TPT1 STAT6 LMO7 FTL SEMA3C AKAP12 INPP4B PITPNC1 S100A9 TMSB10 ATOSA SAMD4A IGFBP3 PDE4D MYO1E LAMB3 RPL35A PTPRM ABHD17C TPM4
ITGA2 ERBIN RPS25 RPS6 ATP2C2 RPS16 CEACAM5 CAPN2 FTH1 ASPH RPS12 RPLP0 RPL15 RPL37A KATNBL1 ERC2 TJP1 LRRFIP1 SMURF1 RPS17 RPS8 DLG1 KYNU GRB10 RBM47
RAB7A DOCK4 JMJD1C RCOR1 NDRG1 S100A6 NABP1 PLAUR RPS24 WASF2 RPL26 BCAR3 RPL28 CSTB TM4SF1 ANXA2 MAP3K20 CLIP1 CEMIP PPDPF RPLP2 MCL1 RPS20 CD55 BZW1
VIM PATJ RALA NR3C1 TUFT1 MYO5B P4HB UBC MMAB EXT1 PABPC1 MAPK6 SERPINE1 USP34 SVIL TMOD3 RPL31 ERGIC1 OSMR F3 SLC38A1 RPL37 RREB1 POTEF MBD5
